# Swi Snf Endometrial Epcam GSE152662 1

Organism: Mus musculus
Source: Enrichr library RNAseq Automatic GEO Signatures Mouse
Set type: genes differentially expressed between conditions of a GEO RNA-seq study

Up-regulated or higher (250):
1810030O07Rik, 2610021A01Rik, Aasdhppt, Abraxas1, Ago1, AI987944, Akr1c19, Amigo2, Ankrd16, Anp32a, Ap1m1, Ap3s2, Arl6ip1, Arrb2, Asb7, Atl3, Atp5mk, B230307C23Rik, Bcl7a, Birc2, Bmi1, Bod1l, Camk1d, Cant1, Carnmt1,
Cbx3, Cdc123, Cdc23, Cdkl1, Cdkl2, Cdkn1b, Cenpp, Cetn3, Cfap97, Chfr, Chic1, Cmtr1, Cnbd2, Commd8, Cwf19l2, Cx3cr1, Cxcr4, Dab2, Dcaf17, Dctn5, Def8, Dennd6a, Dlx6, Dnaaf3, Dnaja1,
Dph6, Dtx3l, Eef1akmt2, Efcab14, Eif3s6-ps2, Ercc4, Evi5, Exosc7, Fbh1, Fyttd1, G3bp2, Gbp7, Gje1, Gldc, Glmn, Gm10053, Gm10123, Gm10175, Gm10177, Gm10263, Gm10288, Gm10443, Gm10705, Gm10709, GM11032,
Gm12222, Gm12895, Gm12897, Gm15610, GM15662, GM17420, GM17571, Gm17655, Gm19587, GM20390, GM21961, Gm28438, Gm28551, Gm4149, Gm4332, Gm5641, Gm6563, Gm6565, Gm6741, Gm7336, Gm7353, Gm8186, Gm8325, Gm8885, Gm9794,
Gpalpp1, Gpcpd1, Gtf2i, Gtf3c3, Hacd3, Hlcs, Hltf, Hmgn2-ps, Hoxb3, Hoxb7, Ift70b, Igip, Igtp, Ik, Ikzf3, Irgm1, Irgm2, Jakmip1, Kat14, Kcnh7, Kifbp, Klhl42, Knop1, Lpar6, Lpcat3,
Lrrcc1, Lsm14b, Lztfl1, Marcksl1-ps4, Mbtps2, Meis1, Mettl4, Mfap1a, Mlh3, Mrgpre, Mrpl23-ps1, mt-Atp8, Mtfmt, Mtrf1, Naip3, Naip5, Naip6, Ndufaf1, Ndufaf7, Nek7, Nhsl2, Nr2c1, Nsd1, Nsun3, Nt5dc1,
Parp9, Pced1b, Pcgf6, Pcnx4, Pdcl, Pex11b, Phf14, Pla2g4a, Pms1, Ppp1r36dn, Prr12, Ptpn6, Rab29, Rars2, Rbbp9, Rbm43, Rnf138, Ro60, RP23-402O17.1, RP24-364D22.5, RP24-502D8.3, Rpap2, Rpl10-ps3, Rpl10a-ps1, Rpl14-ps1,
Rpl15-ps6, Rpl17-ps8, Rpl22-ps1, Rpl31-ps8, Rpl39-ps1, Rps13-ps1, Rps2-ps6, Rps26-ps1, Rps7, Rtp4, Samhd1, Sdhaf4, Sec23b, Sh3bgrl, Shprh, Sirpb1a, Slc25a46, Smim8, Snapin, Snx15, Snx19, Spag7, Spats2, Sptbn2, Sra1,
Stx16, Taco1, Taf13, Tcea1, Telo2, Tia1, Timm21, Tm7sf3, Tma7-ps, Tmed8, Tmem18, Tmem19, Tmem254, TMEM28, Tnni3, Trappc2b, Trim21, Trim23, Trip4, Tsnax, Ttc12, Uba52rt, Ubac1, Ube2e2, Ube2v2,
Ublcp1, Uri1, Usp40, Usp45, Usp46, Vma21, Vps26b, Vps36, Vps54, Zbtb41, Zdhhc6, Zfand1, Zfp280c, Zfp605, Zfp729a, Zfp808, Zfp820, Zfp882, Zfp932, Zfp97, Zfp991, Zfp992, Zkscan8, Znf41-ps, Znhit3

Down-regulated or lower (250):
1700018M17Rik, 4933408J17Rik, 6430548M08Rik, A4galt, Loricrin, Abca4, Abtb2, AC245272.1, Acbd3, Actg-ps1, Adgrl2, Agpat2, Ahcy, Angptl4, Ankrd50, Anxa10, Ap3s1-ps2, Apc, Arfgef3, Arhgap22, Atf4, Atp5mc2, B4galt5, Bahd1, Baiap2l1,
BC002163, BC016579, Bcar1, Bmal1, Btbd3, Cald1, Caskin2, Cd109, Cdc42bpg, Cdcp1, Cebpb, Cep170b, Chac1, Chchd10, Chic2, Clip2, Cnga1, Cnksr3, Cnot12, Cnst, Ctdp1, Cwc22, Cwc22rt1, Cwc22rt2, Cwc22rt4,
Cwc22rt5, Cwc22rt6, Cwc22rt7, Cyth3, Dcn, Dusp7, Edn2, Egfr, Ehd1, Ehhadh, Eif4ebp1, Ell, Fat1, Fau, Fbl-ps2, Flnc, Foxn1, Gapdh, Gdf15, Glb1, Gm10145, Gm10273, Gm10645, GM11518, Gm12254,
Gm12291, Gm12918, Gm13294, Gm13690, Gm13772, Gm15427, Gm15515, Gm15725, Gm19087, Gm20431, Gm26558, Gm3555, Gm4202, Gm42674, Gm4353, Gm4374, Gm5148, Gm5446, Gm5822, Gm5886, Gm5898, Gm5909, Gm6158, Gm6170, Gm6863,
Gm7008, Gm7658, Gm7694, Gm8116, Gm8355, Gm8741, Gm8810, Gm9443, Gm9761, Gm9790, Gm9887, H2ac19, Hdac1-ps, Hivep1, Hivep2, Hmga1b, Igfbp6, Igsf3, Il4ra, Kazn, Krt4, Krt6a, Lats2, Liph, Lnx2,
Lypd8l, Mad2l1bp, Mcc, Mctp2, Mmp13, Mmp19, Mprip, Mrpl23, Myo15b, Myo1e, Nab2, Nav3, Ndfip2, Nfkbib, Niban2, Nipal1, Notch4, Npffr1, Nphs1, Nrtn, Pde2a, Pde6a, Pecam1, Phf13, Phkg1,
Phldb1, Pim3, Pla2g4b, Plcxd2, Plekhg3, Pnp2, Ppbp, Ppp1r16b, Ppp1r2-ps4, Prrc2c, Rab22a, Rassf8, Rem2, Rep15, Ret, Rhof, Rock2, RP23-296K6.1, Rpl10, Rpl11, Rpl12, Rpl23a-ps3, Rpl27, Rpl27a, Rpl27rt,
Rpl30-ps10, Rpl35, Rpl36a-ps3, Rpl5, Rplp2, Rps12-ps9, Rps16, Rps2-ps13, Rps25-ps1, Rps3a2, Rps3a3, Rps6-ps4, Rps7-ps3, Rusc2, Rybp-ps, S100a7a, Sack1g, Sack1h, Scn4a, Sec61bl, Sec61g, Sec61g-ps2, Sema6d, Senp2, Serpinb9b,
Sertad2, Sesn2, Sgk1, Slc11a2, Slc38a1, Slc6a1, Slc7a8, Slc9a2, Slitrk2, Smad3, Smarca4, Smcr8, Snorc, Snrk, Spsb1, Sptb, Stambpl1, Sycp1, Tgif2-ps2, Tlnrd1, Tmed2b, Tmem41a, Tnfrsf26, Traf4, Trib3,
Trim15, Trim2, Trim40, Trio, Trip10, Tsen54, Ubap1, Uba52, Ubr4, Ugt1a10, Ugt1a6b, Ugt1a8, Urgcp, Usp43, Vasn, Vegfa, Vps18, Vps37b, Wdr44, Wfs1, Zkscan17, Sp2, Zswim4, Zxdc, Zzef1

Study: GSE152662
